Organism: Homo sapiens
Source: Harmonizome dataset Carcinogenome Chemical Perturbation Carcinogenicity Signatures
Set type: small molecule perturbation
Association: gene-small molecule perturbation associations by differential expression of gene following small molecule perturbation
Measurement: gene expression by L1000 assay

Increased expression (1000):
POLD4, EPHB2, ALDOC, PRAF2, CEMIP2, DENND2D, TMEM50A, GAA, BNIP3L, SERPINE1, S100A4, HIF1A, FOXO4, PTPN1, NUCB2, EFNB1, WFS1, UBE2L6, CNPY4, STAT1, DYRK3, TM7SF2, VAT1, WDTC1, PRSS23,
FYN, FGFR4, MOSPD3, ST3GAL5, ADRA2B, AAMDC, RAP1GAP, STXBP1, MRNIP, SSBP2, TM4SF20, BMPR2, TMPRSS15, CRX, CHEK1, DYNLT3, NIPSNAP1, GDI1, NRCAM, STX12, PLCB3, SLC19A3, HUNK, ZBTB22, FOS,
ATOSB, CLDND1, TRAPPC6A, MKNK1, COMP, RTN3, CDPF1, TMEM184B, CALCOCO1, PDZD7, P4HA2, WBP1L, SDK2, HCFC1R1, NIT1, BEST1, TANC2, REG1A, IFT54, GNAI1, KRT3, MSI1, NCF2, MNT, A4GALT,
ARID5B, REG1B, NME7, MMD, CSF1R, SPANXB1, DNAJB1, CAMK2N1, TRAK2, CLDN9, IGF2R, EVI5, SNAI1, PRAMEF12, SERTAD3, ZNG1A, GARRE1, KIF3C, WDR26, DFFA, OTUB2, GABARAPL2, SUGCT, SDC3, GPR32,
TSHZ2, CDK19, SFXN3, PTP4A3, MORN1, ENO2, TIPARP, COX7A2L, DEFA5, ABCA7, MILR1, P2RX3, GBX1, CEBPE, DHRS1, BIRC7, FUT8, DNAH2, MEGF8, NXPH4, LOC102723713, SSTR5, DNALI1, PDIA2, KCNJ5,
ZNF711, CCDC71, ALS2CL, SYT13, ITFG1, GM2A, ARMCX4, GRN, SLC35A1, GNAI2, WASHC5, CDK5R2, SEMA3B, MBD5, TIMP2, REG3A, ABHD6, GLRX, VPS13B, SPSB3, METRN, RUNX1, DECR1, STUB1, MAPKAPK2,
ZBP1, KCNIP2, DEFA6, RBBP9, PPP2R5B, ATP1B1, TUT1, FUT5, NR5A2, WDR44, GSDMB, SPINK4, RGPD1, KLHL9, SPANXA1, PPP4R4, GSTA3, HCN2, EBLN2, UNC5B, PF4, MUC6, H2BC11, HSF2BP, GDPD5,
KLK1, CCDC186, WRNIP1, DOCK1, LGMN, CYB5R5, ATP4A, SNAP23, TGFB2, CSF3, CYP11B2, ZXDB, BBS1, TOP6BL, SARM1, UBE2H, IQCC, NFKBIL1, TSPAN15, OTOR, TUBB2B, PIEZO2, DOK7, TTLL1, MYH10,
PRKAA2, RFX3, NEDD9, DDX25, SYNDIG1, NGB, TRIM49D2, ELOB, TRIB1, LMAN1L, MRTFB, SIK2, IL1B, HMGCL, WWC3, CSRNP2, SH3PXD2A, RNF19A, SCNN1A, PRDM12, AKAP4, DNAJB2, CD101, GDAP2, NAB2,
SLC7A10, FBXO42, RTL8C, IFT140, ROGDI, SYP, EHD2, MKRN3, OR3A2, PCDHA10, TMEM164, IZUMO4, AGBL5, E2F5, TGFBR2, ECHDC3, SLC8A2, HMOX1, KIAA1614, RNLS, PAMR1, IQSEC2, HOXB1, KIRREL1, TAF13,
CATSPERH, ADAP2, CBLIF, PARD6A, HMBOX1, MMP24OS, ACTL7B, ARMC9, MAN1A2, NISCH, APLP1, ZNF536, SNCG, GDF11, VASH1, DNAJC6, ELAVL3, FXYD7, ADAMTS7, CARMIL1, AICDA, NBEAL2, SRP14, CLBA1, MEAF6,
CSRP1, NKAIN1, GULP1, IL1R1, ODAD2, SPRED2, MMP27, CCNJL, SST, CYP2W1, MUC13, ALX3, ZKSCAN3, MINDY3, RFX4, G6PC2, MATN4, AFDN, SPAG8, SNTA1, UBTD1, CYP21A2, AP4E1, WNT6, GPATCH2L,
IDS, MAPK8IP1, PHF21A, PRR14, ACTR5, CLIC4, SVEP1, TENT4A, TBX6, CACNA2D2, RASSF8, KCNK3, CXCR6, PBXIP1, RBPJL, PSG2, LOC107987462, DNAI1, TP53TG5, KCTD17, TMPRSS5, PKDREJ, ENAH, APBB1, MANBA,
LRRN2, CRYGC, RAB4B, CCL11, AIPL1, CFAP69, MAG, FAT1, AFF3, JCAD, ZNF205, ELL3, ADGRF1, H2BC3, RECK, STXBP5L, SFRP5, CASP1, AGER, WIPI1, TMSB4Y, PLA2G15, SBDS, MYO16, HRH2,
TEX13B, MYBPC3, RBKS, GRM6, KDM6B, FNBP1L, UGT2B15, PKP2, OR1A1, KCNMB4, DNMT3A, LIPF, CAMK1D, ARHGAP28, DAND5, THBD, MMAB, ZSWIM8, PDE6D, EDIL3, SLC6A9, GCC2, TSNAXIP1, WNT16, CUTA,
POFUT2, EBF2, N4BP3, ZNF286A, ARL3, PTK2B, LMTK1, PROP1, UNC13A, PTPRU, MYH14, AMOT, STUM, TRIM2, LIG4, C5AR2, APOL2, APOA4, ATG10, NPAS1, GALNT8, RAB26, ETV3, CDKL3, AVPR2,
TES, NGFR, ZMAT5, OR2F1, ROCK1, DMPK, TRIM49B, TRPM1, TRIM15, GJA8, AIG1, MUC2, DNAJC4, H1-0, MMP24, HBP1, FABP2, YPEL5, BCORL1, TRIM36, UBE2V1, ZNF155, MAPK3, ID2, ASMT,
SLC14A2, STX2, BACE1, WNT11, ZFYVE9, VNN2, EIF4G3, CCR3, RAX, ADAMTS12, ULBP1, RUSC2, TBXA2R, KCNA2, MINPP1, CDR2L, SLC18A3, ST8SIA4, PACC1, ARL4C, CLCN7, FBXW10B, NEUROG1, GPR37L1, CDK5,
PCYOX1L, GCNT4, MAPRE3, PACS1, ADGRD2, MYO15A, PPP4C, PLCH1, HTR7, IGF1R, PTMS, NDUFAF5, LTBP4, DNAAF3, PHF13, CELF3, NOCT, DNAJC28, POU3F4, PKD2L1, GPR68, MFGE8, MASP1, NTN3, DNM3,
POLI, RAP1A, MEP1B, NANOS2, MRTFA, CYP17A1, LMAN1, ACAD10, CABP2, HLA-DRA, MOGAT3, DNAI4, NR0B2, KIF25, ARHGEF38, LILRA1, ADAMTS13, THNSL1, EXTL2, RAB31, IFT70A, TAS2R9, AMN, CYP11B1, SPACA1,
OPN1SW, LMX1B, IFT88, INSL6, IL25, ST7L, R3HCC1L, RAB6B, RASAL2, SENP2, HIF3A, MAMLD1, GPR39, ZNF362, THBS3, ZNF277, KIDINS220, CMKLR1, NHERF2, GFM1, MAPK8IP2, PI4K2A, IFNA2, KDM5A, ZMYM6,
CELA2B, SEMA3A, FOXL1, KCTD20, RND1, EIF4EBP2, ACVR2A, INSRR, HEBP1, PCDHB6, WNT4, OTUD7B, CCT8L2, DZANK1, CNTFR, PRSS50, TBCEL, SPG11, SLC12A2, SSTR3, FOXG1, BCAR3, ZNF79, CACNA1C, SORBS1,
SEMA3C, DUSP4, LOC124903372, DNAH3, NR5A1, ABCA2, BACH2, NACAD, BCO1, PSG9, LRRC42, P4HA1, CPLX3, PDE6H, PCDHA2, SLC7A7, FOXP3, KSR1, RASAL1, FAM117A, CBY1, ELAC1, TBX4, TULP1, OSGIN1,
ATP8B3, CEMP1, AIF1, ADARB2, POC1B-GALNT4, HES2, JAG1, CDH22, DLX6, ADAMTS8, GDE1, DMTF1, DKKL1, RGL2, ABLIM3, PTPN14, IFT27, TPPP, SPEF1, CSNK1A1, CSPP1, KCNJ13, MC3R, GRM3, PTAFR,
EXOC6B, CLCN4, NFIL3, DCAF13, RSF1, TAAR5, LMCD1, KCNH1, OR2H2, STON1, HDAC5, FKBP1B, WNT7A, KLHL1, FGF18, PRKCI, KLF12, SOX3, GNB3, LIN37, SIPA1, DALRD3, ADGRB1, PRKG1, EPB41L5,
CDC14A, NEBL, HRH3, NEUROG3, RING1, ZNF660-ZNF197, USP27X, IMPG2, ABHD8, VDR, DACH1, HNF1A, SLIT3, CTSF, CRABP2, RET, TSC22D2, TNFSF8, PLD2, MARCHF2, NKX6-1, GPR153, CCDC6, HSPB6, ZC2HC1A,
IFI6, GPR137B, CEP131, DNAJA4, DUSP10, SORT1, PPBP, CYSLTR2, NAIP, BIK, RAB3A, LMF1, GOLGB1, DUSP14, MC2R, AP3S1, ATP8B2, MBOAT2, PEG10, SHCBP1L, HECW1, MAGEB3, DYRK1B, TMEM134, POLH,
CLDN16, GRB7, NECTIN3, VAMP3, MTHFR, CDH6, CRYGD, CD22, CNTN2, CDKN1C, ROBO3, PGK2, MAST3, STBD1, GTPBP10, RAD21L1, GPSM3, CFAP43, FMNL3, OSBPL2, PEX5L, MAF, FCHO1, IL12RB1, SAMD14,
IRS4, PRX, GLI3, TTLL7, DKK3, CCL27, INHBB, MYF5, TMEM8B, LRRC37A3, PIK3R3, DLX4, RAB11FIP1, OR2H1, ZBTB7B, HNF4G, TP53AIP1, H2BC14, FAAP20, PRKACG, ARVCF, FANCF, REC8, ARAP1, IFT57,
LDLRAD4, DNAJC3, PCDHA9, RNF24, GIPR, ATP4B, TMC7, CHST5, VAMP1, CUL7, CD200R1, BRME1, NUDT6, FKBPL, TAS2R7, UBR4, EYA1, MYH13, CEPT1, S100G, RRAGB, CDKL2, CLEC16A, ZKSCAN8, KIAA0930,
TTLL10, NHLH1, ICAM5, SHARPIN, SPATA2L, GNAI3, IRS1, ZC3H12A, ITGA1, ZNF345, ROM1, RBP3, PIGU, DYNC2I1, MMP23B, SLC5A1, TXLNG, SYTL2, MYL10, CLDN5, H2AP, WDR5B, HSD3B2, ARHGAP33, ZNF208,
PLXNB2, CIDEC, PLA2G12A, NR2C2, GRIK1, ICAM1, GNL1, PIGV, CACNA1F, SNAP29, AGRP, MFSD1, TRAPPC9, THEMIS2, KIF1B, MIA3, PTPRS, BBS9, UBE2W, CRYGA, CORT, KLK15, GUCY1A2, WHR1, EPAS1,
VWA7, ALPG, LTA4H, ADAM28, POU4F2, TMEM212, IL1RAPL1, H2AC6, PLXDC2, HOXD12, GP9, HOMER2, KIAA0040, LAMB4, LRRC3, RHOQ, MSR1, TBC1D31, SP4, FGF4, PTHLH, PSG11, TRIM62, ACKR3, INHBA,
LGALS12, ZNF257, EXD2, TEX28, RNF2, ZNRF4, LTC4S, CTNNA3, EFNA5, LCT, MYRF, SS18L1, NFKBIE, SIGLEC8, TBX1, CDH9, PACS2, DPEP1, TNFRSF10D, TGM5, CST8, IQSEC3, PRAMEF13, MAP1LC3C, GABRB2,
GAL3ST4, CREB1, LUZP1, DHRS9, OR10H1, CDK11A, PSEN2, SIGLEC9, GHRH, KRT8, IAPP, PTPRF, DCAKD, ABHD17B, CHRNA9, CFTR, RASL11B, AMELY, ATP7B, GPR162, PLAAT3, CDIPT, KCND1, INHA, SLC11A1,
SH3BP5, PSENEN, KCNJ4, PAX3, ENTPD2, XCR1, SCRN3, PHAF1, CETN2, MMP28, CHRNG, TMEM53, IL33R, LOXL2, SLC9A5, NACA2, KRT83, HSD17B8, ZC2HC1C, CCS, SAMD4B, MAPRE2, CGRRF1, DSTN, CCDC181,
SAGE1, SIGLEC6, EPHA3, ZFP36, VWA5A, TNKS, SCAND1, IFNAR1, LTBP1, ERV3-1-ZNF117, ALDH7A1, TLL2, TBC1D19, RHCE, AFF2, PLAC1, MSANTD3-TMEFF1, RAPGEF1, SLC16A10, TRNAU1AP, ATP2B1, RRAGC, HHIPL2, NEK1, KITLG,
MC4R, TCEANC2, SRCAP, ATPAF2, ADIRF, ARHGDIG, HIPK1, TTBK2, SEMA3F, IRS2, DIPK1A, MOB3B, COPA, TNFAIP8L2-SCNM1, WNT8B, TNF, PZP, SLC9A2, CRIP2, SV2C, SNX15, EYA3, EPS8L3, LRFN3, MICU1,
OPRK1, PCYT1B, EMX1, CHRNA10, PTPN21, PRDM9, OR1E1, SLC28A1, TAS2R3, ZRSR2, THTPA, TP53I11, GIGYF2, CEP41, GSTA4, CCNL2, MACIR, ASAP3, TRPV5, GPR45, HAL, NR2E3, CD1D, AMELX, L1CAM,
PFKFB3, NFATC4, SLC10A2, CELA2A, SMAD6, CCNA1, BFSP2, PTGDR2, ETV7, GEMIN7, SGCE, PLAAT4, CABP5, KIF26B, DOC2B, DDC, NMT2, SLC6A11, MMP25, OR12D3, ADRA2C, CDKN2B, RNF122, SPI1, OR7C2

Decreased expression (1000):
PCNA, CCNA2, DCK, MRPS2, C1QBP, CDC20, KIF14, POLE2, PLK1, KIF20A, UBE2C, CCNB2, PCBD1, SUV39H1, ADI1, MCM3, CYCS, RPIA, PRC1, TM9SF3, MRPL19, KEAP1, FOXM1, NUP85, TTK,
ATF5, MAD2L1, BIRC5, NCAPH, DERA, KIF4A, TUBB6, AURKA, MSRA, HMGB2, HSPA8, TOP2A, CDK1, MCM5, DBF4, SPAG7, HMMR, CEP55, ASPM, DLGAP5, NCAPG2, MCM9, POLA2, FXN, CLN6,
SYNE2, MRPL3, EZH2, PSMB8, MRPS7, PSMG1, MAPK13, PARP2, GLOD4, TP53, CD320, NAT10, TACC3, CENPA, C2CD5, FANCI, HJURP, ANKRD10, DNAJC9, TRIP13, AIMP2, TMEM109, MELK, FOSL1, RACGAP1,
HNRNPAB, DEPDC1, ZBTB35, ZWINT, MRPL12, LMNB1, CCT7, SPDL1, FABP5, REXO4, MCM7, MAK16, DCTD, NSMAF, RFC2, EXOSC8, HNRNPA2B1, SPC25, PAXIP1, RPN1, MYBL2, HMGB1, CHEK2, SLC5A6, PUS1,
SPAG5, DDX54, CDCA8, PBK, PUF60, GRWD1, H2AZ1, ASCC3, FEN1, STMN1, TCERG1, LBR, CD81, KIF15, NOP16, BCL7B, SORBS3, NIP7, CENPN, SLC35F2, DNAJC5, TK1, CASC3, HNRNPM, TPX2,
RXYLT1, YJU2, FPGS, CKS1B, HSPD1, EBNA1BP2, STAP2, KPNA2, LRIG1, HSPE1, POMK, SHCBP1, MRPL15, TEX10, CDK4, MRPS16, USP1, RAN, DDX39A, GYG1, CUTC, GGCT, HPRT1, CDC25B, MCRS1,
PRMT1, HOXA10, SRMS, SDHB, TDP1, SUMF2, SSBP1, CHAF1B, SESN1, YKT6, ARFGAP2, BID, RNPS1, CKS2, DNMT1, UBXN8, GINS2, YEATS4, PIMREG, ANAPC1, ACAA1, TCOF1, TRIM28, PLOD3, CCT8,
NUSAP1, KANSL2, NELFB, EIF4H, ZWILCH, NDC80, CCNF, CRTC3, IRAK1, FBXO5, TMED3, TNIP2, PFAS, SNUPN, DAZAP1, NOL8, NEK2, UBE2S, ACOD1, IARS1, NUDT15, GALE, NUP42, ACOT2, MCUR1,
CDT1, SNRPA1, NMI, SNRPE, HEATR1, NDUFS3, KIF23, CTPS1, PGM1, PPP3CC, VDAC3, EIF5, TMPO, KIF11, SKA1, MKI67, CENPU, CRTAP, VBP1, DONSON, TIPIN, CCNB1, DTL, PCLAF, ERCC6L,
CNDP2, TATDN2, EFHD2, SPRY2, RRM2, TMX2, WDR82, CCT3, TFB2M, GRPEL1, ABCE1, NUP62, ANP32E, TROAP, ASF1B, NIT2, NUP43, NOL11, PLP2, MICALL1, RELB, AXIN1, NEIL3, AHSA1, ZNF282,
IMP4, SNRPF, USP13, CENPC, GEMIN4, MTHFD2, NUDT1, TIMM44, KIF18B, SAE1, SPOUT1, CDC6, H2AX, POLE3, RABEPK, ZC3H4, ALDH18A1, MEPCE, SOAT2, NNT, RNASE7, UBR7, RCC1L, SNRPG, MAPKAP1,
CASP3, PRPF8, DNM1L, VRK1, NAE1, AGMAT, KRT14, SMYD5, HERC6, CDCA4, DUS1L, NFKB1, THOP1, DEK, MGST2, WSB2, PRPS2, PHF11, TIMM13, SRSF2, SNRPB, PMPCA, NDUFB2, KARS1, NME1,
SH3D19, ORC6, INTS14, PSMD14, WDR12, AKAP8, RBM28, SMPD4, PARP1, MCM6, BRCA1, PDCL3, BUD23, INTS15, YARS2, MRTO4, DCP2, MIS18A, RAPGEFL1, VDAC1, AGPAT5, SRSF3, ISOC2, DEAF1, HAUS7,
TLK2, ICAM3, PSMA3, DKC1, ERAP2, BRIX1, TIMM23, GTSE1, EIF3B, YRDC, CCNC, LSM5, CDCA3, PRPF4, FASN, PMS1, IARS2, NCLN, ARMCX5, UCHL5, PMF1-BGLAP, SEC13, PA2G4, NT5C2, SLC25A2,
UPF3B, CCDC59, KLF2, MTG1, MRPL17, NHP2, LAGE3, LYRM2, DDX56, CCT6A, PHF2, AFG3L2, CDKN3, CYREN, ANXA7, RNF4, TIMELESS, LOXL1, ITGAE, ZNF551, HARS1, SNX11, NAA15, CDK7, PTGES3,
MRPL46, IFRD2, SMC4, TSEN2, RIOK2, RRM1, PTMA, RBM14-RBM4, CTSL, IPO4, GFUS, PSMA4, CDC45, SNRPA, TLCD3A, PEBP1, PTBP1, CAPN15, BLM, CBR3, HMGCS1, NUP107, ASPSCR1, ERCC3, LANCL2,
CENPM, ECT2, TMEM248, GMPPB, SPRR3, RAD23B, CBX3, CDK5RAP2, PPP1R8, NME4, POLD1, ZBTB24, COCH, RASSF1, PPIF, MRPL58, RFC3, UMPS, LYPLA1, CNOT9, S100A2, SYNCRIP, CSE1L, RIOX2, LIPT1,
CHST10, NOLC1, NME6, TRAF1, PPIE, ANXA2, PILRB, SET, CENPE, PAICS, COX5A, ACOT9, TIMM9, CCT4, RPL36AL, EXO1, SRPRB, RBM3, MAD1L1, LSM3, PRPF19, BMAL2, GAR1, SEH1L, TMEM11,
PPIH, TXNDC5, GHITM, DPP3, U2SURP, ATP5F1B, TRA2B, SF3B3, GTF2E2, NUCKS1, COTL1, CYB561D2, CCDC91, PDCD2, GADD45GIP1, RAB33B, REPIN1, RFWD3, CASD1, DSN1, KRT5, SLIRP, WDR18, ATP5MC3, STAG2,
ZNF207, TPK1, SRSF7, ATIC, PPFIBP2, RIOX1, FAM216A, DDX10, IFITM2, MTHFD1, XRCC6, TMED1, TXNDC9, HLF, DDX5, LTF, RYR1, TUBGCP4, TP53RK, FIRRM, POLR1G, IPO7, WDR43, RBMX, PTS,
USP39, NUP54, MRM3, CCT2, ENTR1, RCC1, NDUFAF4, SQOR, FBXW2, MRPS35, COQ2, PPRC1, NUBP2, TRIP6, NOC4L, ZNF451, RFC5, SUPT16H, HMGN2, UQCRC1, PSMD8, ARPC5L, NPM1, PFKP, ADH5,
DHX30, HSPA5, DCLRE1A, TBP, GALNT11, KIF18A, ECHDC1, ENDOG, SPRR1A, COQ3, SLC25A5, NOP2, NUP155, MCM4, COX10, RBM10, SLC25A46, WDR74, STAT5B, OAZ1, CNBP, DNAJC15, PSMB6, BLCAP, NDC1,
MAP3K6, TRMO, ELAC2, SPINK5, ENOSF1, POLR2D, MRPS17, RPL27, PYROXD1, TSTD2, TSPAN4, STARD7, MPHOSPH9, POLE, PEX26, ZNF813, MYBPC1, ERAL1, NDUFA8, HNRNPF, HSP90AA1, POLR3K, IFITM3, TMEM185B, HGH1,
GINS1, FLOT2, ANP32B, CTCF, SPPL2A, MRPL23, NPM3, EEF2, PAK1IP1, POLDIP2, BCAS2, DDB2, APOBEC3A_B, TBC1D1, SLF2, RPL34, FN3KRP, STIL, BOP1, SNRPD3, RFC4, FBL, SLC39A4, CCT5, PES1,
KIFC1, SENP6, FAM111A, ARHGAP10, TCP1, TMED9, RPP30, DDX23, NANS, PTTG1, RPS15, PCNT, KAT7, DPM2, GCFC2, TFB1M, SLC35B1, SLC52A2, DNAJC2, DENR, VCP, RRP9, ARL6IP1, ANAPC10, ZNF274,
TARBP2, HOXA7, DSG3, CLUH, TTC31, YWHAH, ALG3, CHAF1A, ABL1, STEAP3, TOMM6, APPL1, HACL2, DCPS, GYS1, REEP5, NFU1, COX17, CBLL1, C1S, IBTK, ALG5, MTX2, ECHS1, SNX5,
RPL18, NSD2, ZNF148, DNTTIP2, NR1D2, SCYL3, RRN3, MTO1, BORA, MRPL9, SMARCD2, UPP1, REEP4, POLR1A, STX18, XPO1, GSTM5, HDGFL3, SPTLC1, PARVB, PTPN3, FAM174C, KAT5, PRDX4, ARPC3,
GSTT1, POLR3D, LY6D, CASP8AP2, CYP20A1, RPL7, SF3A3, COL4A2, TRAPPC12, CDC25A, METTL8, JPT1, SSNA1, BCLAF1, PREB, MTREX, TTF1, MAP3K4, BAZ1A, ZNF587B, TXLNA, RBPMS, SELENOT, ENTPD6, MANSC1,
GAK, TFDP1, SLBP, NXT1, KLHL3, RPAP3, TRMT2A, PRMT5, NOP14, ARL5A, ADGRA3, PTER, SYPL1, MED24, RPA3, EXOSC9, CHCHD3, GTF2H5, TMEM243, NIBAN1, CNOT7, PSMD5, DARS1, HNRNPD, FNBP4,
DDX18, ZNF430, POLR3E, SMC5, MRM2, SNRPD2, UBAC1, CCL19, AKAP1, HDDC2, TIMCC, MAPK1IP1L, GTPBP6, SLC47A1, F8A2, MRPL18, EXOSC5, MTCH2, THUMPD2, SPRR2B, RABGGTA, TIMM17B, CDK2AP1, GLTP, SLC3A2,
FAM149A, SEC61A1, RPS4Y1, SUCLG2, SINHCAF, BATF3, DDX11, ING3, TRMT5, NOC3L, OIP5, GINS3, FASTKD3, KDM5D, RPL6, PYGM, UFC1, DUT, CKAP2, WTAP, HOXB7, TEAD4, IGFBP7, LOC128966570, GTPBP8,
ATP5PF, MMADHC, COL3A1, STRADA, KBTBD4, COL1A2, COIL, UBP1, MCM10, AKT1, KANK1, GLDC, TLE5, MPZL2, LAMP5, GOSR1, TUBG1, RPL30, TVP23B, MCTS1, BOLA1, RPS3A, SNX10, EIF6, SCAF8,
IKBKG, ALG6, PRPF3, MDH2, SF3A2, ZMYND11, RPS27, HDHD3, AP5S1, UTP20, TMEM267, NDUFA1, ABT1, IMMT, CPSF6, PSMC6, KLHL21, FKBP11, DNAJB14, PRR11, TJP2, MED27, DNAJB6, HNRNPK, CRYL1,
C1GALT1C1, OXSM, SFRP1, LSM6, CHUK, EDF1, PDSS1, SCRN1, RPS5, LY6E, NUP205, PARPBP, SPARCL1, POLA1, DOLK, AIMP1, RAD51AP1, TSPYL1, NUP37, SMYD2, EIF2B5, TRMT11, PPP2R1A, MDN1, LRRC59,
RPS10, PCBP1, MRPS34, RANGAP1, PLAC8, FUS, PTCD3, EPS8, HOXA10-HOXA9, RPL9, APOBEC3C, RPP25, NCAPG, ARAF, RPLP0, PSMC5, NT5E, TUBB4B, MRPL4, TYK2, PDHA1, LOC102724594, CENPF, ITPA, INPP5E,
RPS4X, GGH, TMEM33, RUVBL2, METTL1, KPNA3, TMEM38B, RETREG3, TMSB10, HNRNPA3, SFXN1, CHST7, XRCC5, ODR4, GSDME, MKRN2, RPL41, DLK1, ITGB3BP, THG1L, ARPC1B, NDUFS5, ECH1, ALG9, BUB3,
NOP56, TMEM39B, RAB25, KBTBD2, THEM6, ARHGAP19, JADE2, PRMT7, GLB1, IL1R2, BANF1, UQCR10, PALB2, OPA3, EEF1A1, RTRAF, PSMC4, RPS9, HELLS, ZZZ3, MTPAP, HSP90AB1, FANCC, PDS5A, PRRG4,
RPS18, MSL2, DUSP2, FAM32A, TYMS, RNPEP, CEP76, NDUFAB1, EIF1AY, TAF5, PSMA1, FAT2, PLSCR3, AP2M1, CUL1, TOMM20, ATP5MC1, DDX3Y, ZCCHC8, SLC25A10, RANGRF, PARP4, LEMD3, PSME3, SNX17,
INPP5F, MRPL34, URGCP, LSM7, VWF, CLOCK, SCNN1B, CHPT1, RCN1, DDX46, HNRNPA1, SMCHD1, BAG2, HRAS, ERH, IL20RA, HAUS4, STK26, SPRR1B, DTYMK, ACTA2, EPCAM, CKAP5, RPS19, SNRNP40,
NIF3L1, WDR4, KIF20B, GNE, CPNE3, RPS17, NLE1, MAGOHB, SMG9, CDC23, KCTD9, RPS2, NGRN, NDUFC1, CST7, SQSTM1, GALP, PSMD11, DDX28, ATAD2, TIMM10, RBM38, CNPY2, MOK, TSPAN3

Set: CRCGN015_MCF10A.TP53.M_24H:C23
vorinostat 3.33 um perturbation at 24 h in MCF10A.TP53.M (Carcinogenome)
